Organism: Homo sapiens
Source: Enrichr library Sciplex Drug Perturbation Signatures 2025
Set type: genes differentially expressed after treatment with a drug or compound
Resource: https://jaspar.elixir.no/

Up-regulated or higher (499):
ANP32B, CUTA, XIAP, TPM3, TAOK1, DPH6, IMMP2L, BSG, RPS5, RFWD3, MUSK, PTTG1IP, PSD4, CELF1, LOC112694756, PABPC1, ITPRID2, CAMKK2, PFN1, AP1G1, RPL5, RAD23B, TMEM18, SLC25A29, SLC27A4,
SEMA3B, PRDX4, RLF, NRP1, TKT, HELLS, LGALS3, EPRS1, H3-3B, PPP6R3, DCLK1, DSPP, NAA38, RPL13A, PPP1CC, ARHGDIA, SVIL, CALR, TMEM184C, SQLE, MLEC, SPTLC2, DBI, PPP2R5C, GNPDA1,
PSMA1, PFKL, MAP3K11, RAP1A, KYNU, RPL37, CLTC, SBF2, THBS1, TPD52, DNAJC5, SEC63, MSH2, GNB2, ATIC, CPA6, ADRM1, PARN, TIMM50, UBXN4, CCND1, IGSF1, MRPL30, CENPB, CAPNS1,
ZSWIM5, IRX2, IPO4, RPL32, RPLP1, PRR14L, PHIP, ATRNL1, OPA3, DENND4A, PCNA, PKM, EEA1, EPS15L1, BRIP1, CHPF, DDX6, MICAL3, PLEC, FUT8, CTNNA3, PHF21A, MED13L, POTEF, TAGLN2,
RPL10A, DUSP4, QSER1, ANAPC5, EZH2, RPL15, AGR2, GART, CCSER1, NUP160, PLEKHA5, SIAH2, HSP90AB1, TPI1, EIF1, FIGN, APP, RPL19, NCOR1, SYMPK, DOCK7, OGA, COPE, YTHDC2, ZRANB3,
APRT, ZNF33A, CDC42BPB, COX7C, RPS8, LAMTOR1, MACF1, SMC3, EIF5AL1, CHD8, CLASP2, MYOF, STAG2, SEC61A1, DDX54, RAD51B, DNMT1, BABAM2, ECE1, DNPH1, NAALADL2, CASP8AP2, ZNF367, SYT1, DSCAM,
CD151, LEO1, CHN1, DIP2B, BRD3, CST3, AKR7A2, RPS2, BRI3BP, RPLP2, LARP1, RACK1, SND1, FARP2, TFDP2, PSMC3, SRPK2, FERMT2, LTBP1, BICRAL, RPS11, EIF4B, SS18L1, KNOP1, ANKRD28,
CDPF1, DHTKD1, RPL28, CENPP, CD59, TTC3, TCF12, ZC3H4, UTP20, BRMS1L, SLC25A1, POLK, TAX1BP1, PSMC5, EFNA5, FUS, MAN1B1, CELSR1, VPS72, TPX2, CHMP1A, ACTR2, IRS1, JPT1, MRPL13,
PPDPF, TUBA1A, SNX8, ZCCHC7, SMARCA4, TRIO, YWHAG, ACOT7, TBX2, RPL18, EXT1, GPAA1, GLG1, IGF1R, RPL4, ANKRD52, KDELR1, BASP1, RIOK3, LAPTM4B, FLNA, WASHC4, IDS, HUWE1, YY1,
RPS7, SOD2, WWOX, FTH1, ATP6V0D1, NDUFS8, MARVELD3, PTMA, RPL3, CTSH, CRIP2, ATP6V0E1, UBE4A, IQANK1, KANK2, SPINT2, RPS16, FAM120A, CUX1, PCBP2, CDK12, OAZ2, EPCAM, MCM7, CORO1B,
MSI2, HSPA9, P3H4, USP9X, NR6A1, VKORC1L1, MYO19, AKAP13, ACTG1, RDX, NCAPG2, LPGAT1, PUS7, ATAD2, METAP2, HSP90AA1, CLNS1A, ARPC2, RIC1, ENO1, OXR1, RPS19, RPS6, HNRNPC, ZKSCAN1,
TUBB, LATS2, KIF5B, DAD1, ATP5MF, CDV3, SH3RF1, SKP1, TUBA1B, YWHAQ, RPL30, COL4A5, FAM217B, SMURF2, PIGU, PRICKLE2, EEF2, BAZ1B, MTHFD1, CHD9, DTNB, CWC27, CMBL, TRIM37, MTF2,
LRRFIP2, E2F3, RPL37A, KLF6, EID1, RSPH3, DDX42, HYCC2, DEK, RNF167, MACROD2, SNRNP200, TMEM120B, SUMF2, RRM2, PARD3, KHSRP, PRR11, RPS4X, S100A11, TXN2, UBB, MAN2A1, SARS2, PMEPA1,
RPL23A, DHX29, IDE, PEBP1, ZBTB1, ZFP36L2, HACL2, FKBP4, MCM4, ZNF106, KPNA6, HM13, SLC19A1, S100A10, COL4A6, DOCK4, LAMP2, SP3, ERC2, TPT1, PTPRF, CADM1, PURB, GTF2A1, RPL29,
TTC23, TMBIM6, HRNR, NAV2, ILF3, SEPTIN6, SSBP3, SERBP1, YWHAE, DLGAP3, EIF4G3, TMEM205, H4C3, SPAG9, HSDL1, WDR5, MYH14, IDH2, ARIH2, COMMD4, RPL35, ARL8B, FGF12, SLC35A4, ATP13A3,
DNASE1, FHIT, EP400, USP7, ARHGAP1, HNRNPAB, POGZ, WAC, SPIRE1, ARID1A, FANCI, OXA1L, RRM2B, JUND, SKA2, AGAP3, CACNG4, CHCHD3, NINL, PPIB, TMEM65, HIVEP3, CTBP2, SUCLG1, MAP3K20,
CALU, NCOA1, NPM1, ATG7, HNRNPD, TCFL5, ULK4, ZNF282, CALM2, FMNL3, SCUBE2, THSD4, SYNE2, RPL7, DEPDC5, KRT19, CLTB, PPM1D, ANP32A, PHACTR4, TMEM87B, ELAPOR1, RPS17, RPL31, TUFM,
HMGB1, UST, CADPS2, CTNNA1, CERT1, PTMS, RSL1D1, ATP2C1, XPO4, ITGAV, NUCKS1, TMEM164, ASAP2, PIK3C2A, VAPB, PXDN, JAK1, PARK7, RYBP, AREG, PRDX2, KPNB1, RFXANK, RPTOR, TFF1,
PKIA, ARFGEF2, FMN1, CLPTM1, PCYT1A, CSDE1, TIAM1, HNRNPK, MAP3K3, BZW2, NQO1, ATP6V0B, LY6E, CASK, ERN1, SEMA3C, RREB1, CALM1, SPECC1, ZNF804B, UBL4A, CCNI, RPLP0, INPP5B, DYNC2I2,
FKBP5, PDE8A, GALNS, RPL8, NAA50, MAP3K13, PRDM15, HIPK3, PEDS1, RHOA, GLTP, RPS12, RPS3, CYBA, RPS29, RET, BPTF, CAMSAP1, H1-10, FAU, GRN, NAP1L1, GAPDH, SLC7A2

Down-regulated or lower (500):
WWC2, DHX15, TPD52L1, CTNND2, SIN3A, GALK2, ABAT, TAOK3, ROCK1, GATA3, SIK3, TRA2A, AQR, RB1, SOS2, GOLGB1, PRPF3, COPB2, RABEP1, ESR1, COG5, CCSER2, UTP4, SLC38A1, ATP8B2,
TBC1D12, FLNB, DLC1, SLC25A2, XRCC2, KDM5B, PPP1R12A, YWHAB, TRAF3, MREG, PRRC2B, USP43, MAP2K5, NRDC, ANKRD11, CRIM1, SIPA1L3, TOP2A, VPS13B, CLIC4, SNRPE, UACA, PTPRK, NT5C2, MED12L,
APBB2, PTPN1, PPM1L, BCAR3, ADIPOR2, DIP2C, RNF34, DYNC2H1, FANCC, MINDY3, RAB10, LURAP1L, PARD6B, RAB28, TOP2B, PMPCA, TMCC1, DTNA, ARMH3, ABHD17C, ZMYND8, DGKH, SMURF1, NIPBL, NR2F2,
KPNA2, ANKRD50, UBR5, PARP9, CA8, OTUD7B, ASCC3, SLC25A24, SNX14, HERPUD2, CENPE, SLC39A6, ABI2, NMD3, IFITM3, TNRC6B, RNF115, PRSS23, LRSAM1, UGDH, FOXO3, B4GALT1, FBXL18, HERC4, ANXA11,
KITLG, CDYL2, ATP8B1, KRT18, NRG3, MYT1, SPTBN1, PARD3B, ICE1, APOD, MARCHF5, EPN2, DNAAF9, PAPSS2, TANK, GRHL2, TRIM33, UBA1, EXOC6B, WDFY2, SMYD3, PLXDC2, ZNF638, BRD2, SLC25A25,
NUP210, NOS1AP, ARFGEF1, ABCA3, MDN1, NRIP1, MAVS, RNF213, ITGB1, SYPL1, IFI6, SPATS2L, GALNT2, JUP, MAGI3, HERC6, UBE2B, PARP14, MYO1B, NCOA6, CEP350, OGDH, ATE1, NPAS3, RALGPS2,
SCFD1, ARHGEF11, PITPNC1, MBTPS1, BCAS1, SETD5, ISG15, SENP6, AVEN, ATP2B1, BCAS4, RBM15, SULF2, MIDEAS, NT5DC1, ERBB4, TCF7L2, AHI1, MYH10, EHBP1, FOXP1, ZC3HAV1, SRGAP1, PLEKHA6, MACROH2A1,
PTPN14, TFPI, TRAPPC8, RGS6, HIF1A, CELSR2, CLIP1, LYPD6, LRPAP1, MKLN1, EEIG1, ABCC1, GPR137C, PPP3CA, USP32, CHFR, SFTPA2, WAPL, ZDHHC12, PBX3, GLE1, OLA1, TEAD3, SH3BP5, PRLR,
STC2, DCPH1, NFATC2, GIPC1, SCD, DLG5, PCNX4, TMEM87A, ZFAND6, CCDC150, RPS6KB1, LMBR1, YAF2, NPTN, CHD1, ZNF652, CCM2, ZC3H14, STAT1, PSME1, HSPB1, RAPH1, HECTD4, GNA14, SPOP,
LLGL2, CBL, DDX5, AFAP1, CDC123, MICU2, PPM1E, BAZ1A, MTCL2, DENR, MTM1, MAP7, PROSER2, AGGF1, GLUL, UVRAG, PLCB1, CA4, CNKSR3, ETV6, PDZRN3, DOCK1, GNAQ, ITPK1, KANSL1,
ETFA, LMTK2, GFRA1, DCAF4, STRBP, TANC2, SCLT1, NAA25, LUC7L3, PRKCE, PATJ, ZFHX3, DCDC2, NSMCE2, CPSF3, SEC23B, SNX6, LMAN2, MIS18BP1, NCOA3, ESYT2, RNASE3, ATP11B, NXNL2, KBTBD2,
MBD5, CDK7, FHIP1A, SCAF11, ARID4A, SHISA5, RAB6A, ACSL3, IGFBP4, EIF4G2, FGF13, NFIB, CCAR1, MPP2, DCAF10, SRSF11, KRT8, RABGAP1, LRIF1, CRADD, REST, SUPT3H, CHD6, EVL, PHTF1,
GRB2, ABTB2, TBK1, ATP8A2, CPLANE1, ARID4B, PRKAB2, LRBA, CD44, CACNA1D, MGMT, AP3B1, SREBF2, ITCH, CCDC125, SPOPL, VTA1, HSBP1, BCL2, FRS2, SPRED2, TMEM131, DIDO1, SLC35F5, ADAMTS19,
TCF25, NDUFAF2, NOTCH2, RCOR1, LRP1B, GON4L, CTCF, SUB1, PGR, ZNF217, NRBP1, EPHA7, TRERF1, SLC24A3, CCDC92, BICDL1, TENM3, JAK2, STXBP1, FBXW8, APPBP2, ALMS1, MED13, TLK2, ANAPC16,
TSEN2, RAB40C, NF1, EIF2AK2, PACS1, PARVA, RNF19A, GSK3B, FBXW7, ABCC5, ALKBH1, RNASE1, RNGTT, VCL, RAB11FIP3, CYRIB, EPS8, PDCD4, SPG21, GLYR1, BMPR2, SP100, MZT2B, HDLBP, AUTS2,
ACBD6, AHCYL2, KATNIP, CREBBP, PUM2, RGS17, UBR4, VAV3, FRMD5, SLC19A2, PDXK, GAPVD1, PMP22, DYNC1H1, FZD6, VMP1, OFD1, CDK13, PKIB, TOM1L2, CUL3, UNK, NOTCH3, GPC6, ITFG1,
DCTN4, CALCR, TULP4, STARD13, ANKS1A, PHLPP2, JARID2, RBPMS, PAWR, ERBB3, STAU1, USP40, SYTL2, RNASE12, INO80, SBNO1, CPEB3, TMEM64, GAN, WDR70, ACLY, TMEM51, XPR1, RBBP5, ITPR2,
DDX56, STK24, LAPTM4A, MAPK8, PIK3R1, CUEDC1, DNAJB14, KDM7A, ADAR, MDM4, SYCP2, SOS1, RGS3, RC3H1, LDLR, ACVR1, RSF1, DENND1B, PHTF2, SDK1, BIRC6, DPY19L1, TRPM7, SPATA7, SMARCC1,
RTF2, STAU2, ASH1L, DARS1, QKI, PDCD11, CDR2, ILRUN, ZMYM2, EPHA6, EMP2, NDUFS1, SKAP2, DAAM1, FNBP1, SOX4, COMMD1, EGR3, PPP2R5E, BRAF, INPP4B, DLG1, TBC1D9, STOX2, STX8,
ARB2A, EAPP, SRSF9, ZNF675, MYH9, MB21D2, GGA2, ABHD2, SON, HIP1, EPB41L2, IGFBP5, NBEA, RNF139, CHSY1, LARGE1, SENP5, ESCO1, DNM1L, MON2, RASAL2, AGO2, LCOR, GREB1, MALRD1

Gene list: MCF7 RUXOLITINIB 1ΜM 24H
